Organism: Homo sapiens
Source: CM4AI KOLF21J CRISPRi Gene Perturbation Atlas, Harmonizome

Up-regulated genes (261):
MYZAP, RAC1, MUC16, THAP7, BARD1, GBX1, ECE2, PHF19, IRX1, GNPTG, NEURL2, RHBDL1, NUFIP1, SERTM1, DNMBP, ART4, LYRM1, RSPH14, SHC4, KCNA1, PJVK, GPR83, TCIRG1, NPFF, CELF3,
TEKT5, TMEM45B, PRSS22, HIC1, ACTRT3, THPO, PKD1L2, DNAH7, BTLA, EGFR, WWC3, MYF6, GATA4, ABI3, VIT, PTGER3, KLHL31, LIF, ZNF441, FXYD2, RBM24, FBXL3, OTUD4, SLC12A5, TWIST1,
ZNF598, FGF4, KCNQ3, INSL6, NEURL4, CACNG3, H2BC12, SQOR, MAP3K7CL, PCDH7, CTRL, OR2AJ1, RND1, DGKQ, MBOAT4, CDK5RAP3, TMEM14B, DKK2, ENPP3, EGR3, ACOX3, AXDND1, C11orf16, LGR4, ITGA3,
ZNF599, TACR2, PLAA, CPLANE2, TYRP1, PLPP4, VSTM2B, KLHL6, TMEM121B, CATIP, GATA1, PRSS33, F10, C1orf116, C11orf87, C19orf38, PSKH2, PLPP1, PABPC4L, C17orf114, ACP4, BTN1A1, ZNF491, ARL9, RIDA,
GLYAT, SLC46A3, MIIP, PCDHGA3, TUBB8, ZNF792, PRKAB2, NFIX, KCNH1, OR51B5, TANGO6, PNCK, APOL4, KCNAB3, DNAJC12, PSMC3, HCRTR1, RELT, RUNDC3B, DESI1, DRG1, DEFB124, SLC6A1, CASS4, ADGB,
CCDC71, FN1, POU2F2, HIPK4, TRPA1, MYH15, PAPOLB, CD5, IKBKB, APOBEC3H, FANCC, CARMIL2, TRPC5OS, SLC22A8, OR52A5, TRMT2A, ETV2, PRRT1B, FBLN2, HCN1, HCN3, GABRA1, PRODH, RNASE9, PHF23,
TEKTL1, GJC2, LRRC43, NCCRP1, DUSP10, POU5F2, ZNF800, RASSF6, PTPN13, TMEM191C, NPIPB9, LRRC27, ACP5, EBF3, MSX1, TRAPPC1, ZBED6, POM121L2, GAPDHS, ME1, CTXND1, SOWAHB, CARMIL3, CPS1, EPPIN,
OR4D9, NR1I3, APIP, MFSD6L, TSGA10IP, SFRP5, CERKL, TNN, ITIH2, KCNH4, FAM90A24, MMP12, DRD4, IL9R, TRAF1, HSCB, SMIM22, ZNF471, DYNC2H1, SPHKAP, CPA2, IPO13, PABPC1L2B, CD177, CXCL2,
CBARP, MSX2, HGFAC, TBC1D21, ZEB2, PAX7, IL40, CCDC158, STON1, METTL14, GPN3, RGPD5, TECTA, ICAM1, IGIP, MUC5B, LHX5, SIGLEC10, COL19A1, UCN, ZACN, SCRT2, TEX12, ZNHIT3, HES5,
TSPAN1, RPS26, PGP, BBS10, GSG1L, OR2A12, CYP27B1, CEBPD, CPED1, HEBP2, ACOT8, ZNF793, ARHGAP39, ABCB10, ALKBH3, MMP19, CFAP221, FAIM2, RIPPLY2, PDGFB, TNFRSF19, TREH, TBC1D3L, NUP62CL, DHRS9,
TCL1A, ASCL3, SCML2, C2CD4D, BAHCC1, FBXO38, ATP5MGL, CCDC152, RASA4B, OR56A1, BLNK

Silenced gene: PRPF38A
